Organism: Homo sapiens
Source: Harmonizome dataset NIBR DRUG-seq U2OS MoA Box Gene Expression Profiles
Set type: drug perturbation
Association: gene-drug perturbation associations by differential expression of gene following drug perturbation
Measurement: gene expression by RNA-seq

Increased expression (18):
EIF4EBP1 MT2A TIMP1 UPP1 HMGA1 RPL18A FAU TRIB3 MT1E RPS5 RPLP2 LGR5 RPS29 RPL38 KRT18 TGM2 MYL12B RPL37A

Decreased expression (8):
- DHRS2 (dehydrogenase/reductase 2)
- EDN2 (endothelin 2)
- CLPTM1L (CLPTM1 like)
- HSPB1 (heat shock protein family B (small) member 1)
- TMSB4X (thymosin beta 4 X-linked)
- NXN (nucleoredoxin)
- CLU (clusterin)
- CALR (calreticulin)

Gene set: BB-51-ML99_10uM
Dose=10uM, [1-(Pyridin-2-ylmethyl)indol-3-yl]methanol, SULT1A1 prodrug targeting SULT1A1, TP53 (Novartis, 29021560)
Link: https://pubchem.ncbi.nlm.nih.gov/compound/29021560
